Organism: Homo sapiens
Source: Harmonizome dataset LINCS L1000 CMAP CRISPR Knockout Consensus Signatures
Set type: gene perturbation
Association: gene-gene associations by differential expression of gene A following perturbation of gene B
Measurement: gene expression by L1000 assay

Increased expression (249):
RPS4Y1, FGFR3, NUSAP1, CXCL9, KDM5D, SLC39A14, ALCAM, KRT7, CP, KYNU, CXCL10, TFDP1, F5, HSD17B2, EIF1AY, ALB, KRT23, ID1, PSCA, HMGCS2, NHERF1, FOXG1, CRIP2, DNAJA3, HACD3,
IFRD2, RRM2, ARNT2, TNS3, TACSTD2, CA2, CCNA2, MAGEA3, ADAM28, SDC2, PRKD3, PAH, FBP1, CD40, CANX, GRB7, TMEM45A, ANXA10, CCNE2, CADM1, CRIP1, CTSS, TNFAIP2, CALML5, PERP,
SLPI, PGAM1, RIDA, SDC1, PITX1, SLC6A14, SRSF1, CPVL, EPAS1, PURA, SERPINB3, TYMS, CRISP3, GLUD2, GPM6A, SORBS3, PTPN3, RNF128, FMO3, TMT1A, CAMK2N1, MSLN, MAP7, KRT8, CA9,
CLCA2, GATM, CD14, S100P, COL11A1, SCAND1, MRPL36, UBE2G2, TSPAN6, RAB4A, TMPO, DHFR, ZNF750, CPB2, SNX5, TCEA1, PAX6, MYBL1, DMD, GPR87, MUC16, SNX7, LYZ, MBOAT2, FDX1,
FZD6, ORC1, KIF11, NCAPD2, LYPD3, U2AF1, KIF20A, GNAS, TRAM1, ARMC1, FBXO21, CHEK1, GRHPR, MST1, FGFR2, LMO3, FABP7, CYP2C8, H1-10, SLCO4A1, CYP4A11, CDS1, SERPINB5, UGT2B28, H2AX,
DPYSL3, DAPK1, MPZL2, DCUN1D4, FAM120A, ISOC1, TPBG, AQP3, ANOS1, ADORA2B, AKAP1, ELP1, OIP5, SLBP, DPYD, GSTA1, HNMT, SET, GBA1LP, CYP2E1, PER3, PFKP, CNPY3, E2F8, HSD17B6,
RAD51C, VOPP1, COL4A3, RNH1, SLC38A4, MARCO, FZD5, VCAM1, DONSON, GLO1, ITGB4, RIPK4, SLC25A6, DIAPH1, MBD2, SLC14A1, SLC2A2, FKBP4, CFH, RAD23A, GNAO1, UPK1B, GCH1, SOBP, PPP2CB,
PWP1, EPHA2, CLINT1, PRDX4, KIF14, CLDN10, ATAD2, RRS1, NCOA3, AHSG, CRP, USP9Y, TRIM29, IL18, SLC2A1, SIK1, ICMT, BIRC5, HHEX, IPO7, ITIH2, SOD1, MANF, PLS1, H3-3B,
BCCIP, PON3, MYRF, RAB25, OBSL1, IMPA2, SELENOT, SPR, BCL6, MTDH, SLCO1B3, COMT, CYP4F3, IRAK3, CXADR, ARG1, CCDC198, TFAP2C, HPGD, SLC35F2, FAM162A, RAI14, PCLAF, CENPX, ALDH5A1,
SEC14L1, PRC1, GRAMD1C, FERMT1, PXMP2, ALDH18A1, RADX, ENO2, ST14, AKT1, TMEM259, SHB, DDX3Y, DNAJB6, TASOR, PLXNB1, ALDH8A1, GAMT, TGFB1, RPS5, ZNF204P, HLA-DQB2, CCDC47, SERPINA7

Decreased expression (249):
XIC, THBS4, CXCL8, SFRP4, APOD, ABCA8, GULP1, GNG11, ADAMTS1, IFI27, CRYAB, TFF3, NEFH, RNPS1, LSM5, ALOX5AP, CRABP1, TUBB2B, ANK2, CHAC1, NAV3, EGR3, CXCL1, CD320, TUBB2A,
PLAT, VWF, SRPX, RGS4, CYP1B1, LPAR1, COL5A2, TFPI2, BTG2, AREG, RGS5, CXCL5, IL7R, REG1A, DLK1, TSPYL5, SRGN, FBLN1, TBX3, CXCL14, UCHL1, ASNS, STMN2, HSPA12A, PLA1A,
LEF1, HSPA2, KCNJ2, TTC39A, HMOX1, MGP, PEG10, TGFBR3, PDGFD, ADGRL4, TARP, HSPA1A, SNAP25, RNF167, EPB41L3, MAGED1, ZBTB18, AKAP12, RGL1, CILP, RELB, SCGB2A2, MX1, GPM6B, COX7A1,
SYNE1, KIF1A, SPON2, NID2, CALCA, ATP8A1, MBL2, MMP1, PHYH, GATA6, LCP1, H2BC12, MAF, HEPH, ITPKB, ALDH1A3, LAMB1, PTPRE, ZNF423, SFRP1, SLC7A11, PCDH9, AGR2, NRIP3, CDH17,
ADIPOQ, GATAD2A, KLRB1, PENK, MUC2, ATP1A2, MMP19, ICA1, ELOVL5, CIDEC, COPG1, RHOBTB1, ST3GAL5, BIN1, FOXO1, PLAAT3, SORBS1, RTN2, ADGRF5, ISLR, COL16A1, NEFM, ZEB2, IL1R1, FOSL2,
PDGFRL, TRIB2, TFF1, RAMP1, CDH5, GIMAP4, TIMP4, P4HA2, CHRNA3, CLEC3B, OXA1L, KDELR3, LAMA2, FAM117A, CCL4, CEACAM1, SLC18A1, CELF2, QDPR, AMDHD2, GREB1, SST, ARHGAP15, LBH, CHRDL1,
CAVIN3, IFI6, ICAM2, COLEC12, LSP1, GALC, GDF15, RFTN1, MKNK2, JAG1, ATF3, EGR2, RAB5B, RNF144A, PIR, HOPX, UGDH, RNF19B, HSPB8, IKZF1, PRSS3, ARID4A, MT1M, FKBP10, PRAME,
HTR2B, CACNA2D2, S100A11, ARMCX2, PHACTR1, GPX7, MXRA8, CSRP1, REG1B, KLHL24, GPA33, CST7, GAB2, MDK, MPP1, OLFML3, CTSZ, EMP1, CAPN6, PAMR1, PDE1A, MEG3, ACSL1, OPN3, DDX11,
SERPINH1, MAP4K4, UNC13B, DACH1, CD36, STAT5A, LAPTM5, IFITM1, PTPRD, XYLT1, EFNB2, ZNF410, ALDH1A1, SRC, DEGS1, PLIN1, LAMA4, TEK, WLS, TSPAN14, NES, MSN, TNNC2, FMO2, PNMA8A,
EIF3M, CHD7, ACKR1, TNFAIP3, GADD45A, SYNPO, ATP6V1D, LXN, PLIN2, HSPB6, GPR183, RNASE1, JUND, PTN, MALL, FBLN5, GALNT7, TGFBR2, CLCN4, JMJD1C, TIPARP, NPC2, TAC1, MT1X

Gene set: TNFSF11
tumor necrosis factor (ligand) superfamily, member 11. This gene encodes a member of the tumor necrosis factor (TNF) cytokine family which is a ligand for osteoprotegerin and functions as a key factor for osteoclast differentiation and activation. This protein was shown to be a dentritic cell survival factor and is involved in the regulation of T cell-dependent immune response. T cell activation was reported to induce expression of this gene and lead to an increase of osteoclastogenesis and bone loss. This protein was shown to activate antiapoptotic kinase AKT/PKB through a signaling complex involving SRC kinase and tumor necrosis factor receptor-associated factor (TRAF) 6, which indicated this protein may have a role in the regulation of cell apoptosis. Targeted disruption of the related gene in mice led to severe osteopetrosis and a lack of osteoclasts. The deficient mice exhibited defects in early differentiation of T and B lymphocytes, and failed to form lobulo-alveolar mammary structures during pregnancy. Two alternatively spliced transcript variants have been found. [provided by RefSeq, Jul 2008] (NCBI Entrez Gene Database, 8600)
Link: https://ncbi.nlm.nih.gov/gene/8600
